# MAPK14 knockdown 96h MCF7

Organism: Homo sapiens
Source: Enrichr library L1000 Kinase and GPCR Perturbations
Set type: genes differentially expressed after knockdown, knockout, mutation or overexpression of the named gene
Resource: https://clue.io/

Up-regulated or higher (300):
NPVF GPD1 KIAA1654 TMEM143 MPL CFAP74 RIMS2 ESRRA ADRA1A CALML4 PTGIS PKNOX2 AVPR1B LIMD1 HP KIR3DX1 NUDT11 PPID PAFAH2 RRP8 FRMPD4 TSNAXIP1 ZNF287 OPN1SW SEC16A
RPL3 COL4A3 RPL10L RBP4 CIITA BMP8A STX2 EBNA1BP2 ACTG1 PVT1 CHRNB4 HCG4B MAPK10 CEACAM3 HECW1 LOC400084 SLA C2CD3 LINC02249 HCN4 H4C7 H2AC15 ZC3H3 NALF2 TLE6
NIPAL3 EPS15L1 NTRK3 MOB3B MUS81 TACR3 IFNA10 LIPA GABRR2 MAML3 KCNK3 SLCO1C1 NSD3 TTLL5 KCNJ5 KCNE2 RBMS3 CFAP46 CLDN18 CCIN FSCN2 HERC2P3 TFDP3 CLXN TEX15
LIPE EFHC2 MAP1LC3B UTS2 STX1A PDE12 IFT56 ATP2B3 DNAAF8 TUBA1B TRMT44 VPS50 ZNF112 EEA1 CCR4 EPB41L5 CDK13 HOXB1 ASCL3 ULK4 KLHL35 ADGRB2 FBXW10B PDCD6 ZNF586
OR2J3 PPEF2 SMIM7 ZNF460 GUCY2D PPP4R4 LOC100505870 MEAK7 MAP1A CTAGE1 DDX23 CXCR2 RARB RBBP4 RFX1 AP5Z1 TAS2R1 IL17A SRGAP3 PREB GHRHR SCAND2P CYLC1 CATSPERB ARHGEF6
LONRF3 ADAM5 PARD6B PSORS1C1 AVPR1A CATSPERG PTPRG GCK MRPL20 GPR3 RPS14P3 FN3K PRY IRF3 CIRBP FER1L4 CATR1 HFE GUCY2F CHODL ASNSD1 LOC647070 KIAA0319 XYLB RNF185
NPAS2 UCP1 ITGB4 LRP8 R3HCC1L SND1 S1PR2 ST8SIA2 MED1 CROCC RNF167 SCARB1 DLK2 LINC01711 MLLT10 OR7E24 HBB ENTREP2 CLDN11 CRHR2 GNL2 NR2E3 POU6F2 TRMT9B S100A1
KCNK15 GRM4 B3GALT4 PRO2964 RUNX1 CHRNB3 EDA CRLF1 CTDNEP1 ASIC3 CRYZ DRC11 NNAT DELEC1 GTPBP10 MMP24 USH2A TRPV5 RRAD ADAM18 FNDC8 NCAM2 PLSCR2 LATS1 ATR
PCDH17 GOLGA6A MTNR1B N4BP2L2-IT2 HS6ST1 LOXL2 KCNH1 LRRC37BP1 PYCR3 NOTCH1 EIF3M TBC1D1 PDC PRCP DNAAF1 RAE1 UFSP2 SLC13A4 CCDC170 SLC4A10 MYOZ3 KCND3 PBOV1 SYT12 MAPT
TEX12 MC3R TDRD3 HBE1 ZFP36 ZNF556 DYNC2LI1 LHX2 PKDREJ SPTBN5 FOXJ3 LOC157562 LOC100507164 ADRA2C SLC7A11 TTC12 PRO2012 ARHGEF15 LCOR SGCD GBX1 PRDM16 LOC100128640 AZGP1 DCUN1D4
CYP11B2 FAM204A LHCGR PAX7 MLH3 KCNV2 PPWD1 MAMLD1 TWNK SLC4A5 IFT88 MOK MC5R CDADC1 ROR2 AKIRIN2-AS1 VPS53 WIZ BICDL1 KIAA0087 ACTL7A WDR25 IFNA16 S100G ADAMTSL2
HOXD9 MRPL52 TRIL GLRA3 RPS6KA6 PDE4C ADARB2 TLL2 POM121L2 SPN OR7C1 TBCA TIGD6 PIWIL2 MYCNOS GOLGA8G OR1E1 SPIN2A LOC100130354 MIP ARL2BP CEP41 MYLK TGIF2 TAS2R3

Down-regulated or lower (300):
ABI1, ACKR2, ACRV1, ACTMAP, ACTR2, ADAM7, ADAMTS7, AGAP1, ALOX12B, AMACR, ANGPTL2, ANKS1B, AP3B2, AP4S1, APBA3, APC2, APH1A, APPL1, ARF1, ARF5, ARFRP1, ARPP19, ARRB1, ATOH1, ATP6V0A1,
ATP6V0B, AVL9, AVPR2, BORCS6, BRD7P3, BTBD2, BTN2A3P, C11orf24, C14ORF56, C2orf72, CAB39L, CABP5, CACYBP, CAD, CAMTA1, CANT1, CBR1, CCAR2, CCDC30, CCNI, CD8B, CDC42BPB, CEMP1, CEP55, CES1P1,
CHAF1B, CHD8, CHI3L2, CLASP2, CLCN1, CLIC4, CLTC, COG2, COPS5, CORT, COX11, CRX, CSDE1, CTNNA2, CYP2U1, DCAF11, DCAF17, DDX43, DENND6B, DEPDC5, DGCR5, DKFZP434C153, DPF1, DSG1, DSTYK,
DTNB, DYM, EIF3E, EIF4ENIF1, EMX1, EN2, ENOPH1, ENTPD2, EVPL, EVX1, F12, FABP2, FBXO34, FBXO7, FEZ2, FLJ21369, FUT4, GABRA6, GALNT7, GALR1, GDAP1L1, GGA1, GIT2, GNAS, GPX5,
GRIP1, GRIP2, GRK1, GSK3A, GSN-AS1, GTF3C5, HABP4, HACL2, HAUS5, HIF1AN, HMGCS1, HNRNPH3, HOMER2, HOXB9, HOXC13, HOXD12, HSPA1A, HTRA2, HUNK, IARS2, ICA1, IDH1, IGHG1, IGKV1D-8, IGLV6-57,
IMPG2, INSL5, IRF2BP1, ITFG2, ITGB5, KAT8, KCNB2, KCNK7, KDM1A, KIF1C, KLK15, KRT3, KRT83, LBR, LMO1, LPA, LRAT, MALT1, MAPK11, MAPK1IP1L, MAPRE2, MAST2, MATK, MCF2L-AS1, MCMBP,
MEN1, METTL13, METTL25B, MGA, MGAT2, MIS12, MLL4, MOB4, MTHFR, MTMR4, MTOR, MTPAP, MVD, NAA80, NCOR1, NDEL1, NEUROG2, NME1, NOL11, NOS1, NPDC1, NSUN7, NT5DC2, NT5M, NUBP2,
NUP153, OGG1, OPRL1, OR3A2, OR5I1, OR7E19P, PADI4, PATZ1, PCDHA5, PCSK7, PDCL, PDE6G, PDGFB, PDX1, PIK3CB, PIN1, PKLR, PKP1, PLA2G3, POLR2D, POLR3F, POU3F3, PPP1R3A, PPP1R3D, PPP2R5D,
PRKCG, PRKCH, PRPSAP1, PSD4, PSEN1, PTPN1, PTPN12, PWP1, PXMP2, RAB5A, RAD51, RAD54L2, RANGAP1, RBMY2FP, RC3H2, RGN, RGSL1, RHOBTB2, RIMS3, RNF11, RNF126, RNF208, RPIA, RPL13A, RPL34,
RPL3L, SAMD14, SCFD1, SEC23B, SEL1L3, SEPTIN8, SH3GL1, SLC15A1, SLC18A1, SLC1A2, SLC26A6, SLC37A4, SLC39A2, SLC66A1, SLC6A2, SLITRK2, SMPX, SMYD5, SOWAHC, SP3P, SPAG7, SPTB, SRSF1, SRY, SSR1,
STEAP4, STMN1, SUMO1, SUPT4H1, SYNJ2, TARDBP, TARP, TBC1D13, TBL1Y, TBX10, TCAP, TEDAR, TEX261, TFR2, THNSL1, TIMELESS, TLE5, TLK1, TLK2, TM6SF1, TMEM186, TMEM50A, TMOD3, TMPRSS11D, TNS4,
TOR1A, TP53, TRDMT1, TTC22, TTC4, TUBB, TUBG1, UBE3C, UCP3, UNC45A, UNC93A, VAMP7, VANGL1, VENTXP1, WDR4, WDR45, WDR82, YJU2, YME1L1, ZBP1, ZC3H7B, ZNF197, ZNF235, ZNF550, ZSWIM8
